Silenced gene: GRHL3
Species: Homo sapiens
Database: CM4AI KOLF21J CRISPRi Gene Perturbation Atlas, Harmonizome

Up-regulated genes (207):
ABCA8, ABLIM1, ACTL6B, ADH1A, AJM1, ALDH8A1, ALX4, APOBEC3H, ARHGEF15, ARHGEF38, C1orf105, C1QL2, C2orf78, C3orf22, C3orf38, C8orf89, C9, CA5A, CABCOCO1, CBLIF, CCL27, CCN5, CCR4, CCR9, CD164L2,
CD27, CD68, CD93, CDCP2, CEP76, CFAP157, CFAP61, CLEC6A, CLRN1, CRX, CRYGN, CSMD3, CSRP3, CSTF3, CYP2C18, CYP2R1, DCAF4L2, DDI2, DEFB134, DHRS2, DHRS7C, DIPK2B, DNAH8, DPYD, ECM1,
EDARADD, ELAVL4, EPHA10, ERFL, ERICH4, ERICH6B, ESR1, F2RL2, FAM177B, FAM209B, FAM228A, FATE1, FBXL7, FBXO25, FFAR4, FITM1, FOXN3, FXYD3, GALNT8, GAS2L3, GBP3, GDF10, GFI1B, GFRA3, GGA2,
GIMAP4, GJC2, GNG5B, GRAP, GRAP2, GRIN3B, H2BC5, H4C14, HARS1, HAVCR2, HCRTR1, HES7, HTR4, HUS1B, IBSP, IFNE, IRX4, IZUMO1, JSRP1, KCNE2, KCTD4, KIAA0040, KRT40, LGMN, LHX2,
LRRK2, LSM14A, LVRN, LY6G6C, MAB21L1, MAGEA12, MAGEA9, MAGEC3, MGST3, MLN, MPL, MPO, MRPL9, MS4A4A, MS4A7, NEUROG3, NFILZ, NOTUM, NRIP3, NRSN1, NTRK1, NXPE1, OCSTAMP, OXT, P2RX7,
PACRG, PADI1, PAGE4, PASD1, PATE2, PCGF2, PDCL3, PEAR1, PHF24, PLA2G12B, PLAAT4, PLBD2, PLGLB1, PLOD3, PLPPR4, POLH, POTEI, PPM1D, PROX2, PRSS33, PTH1R, PTH2, PTPRQ, RASGRF1, RASSF10,
RFC5, RGPD3, RHOXF2B, RIMBP2, RNF6, ROPN1L, RRP7A, SAMM50, SCGB1A1, SEMA3A, SERPINB3, SH3TC1, SLC22A2, SLC22A9, SLC38A3, SMCP, SPAAR, SPACDR, SPATA22, SRRM3, STX11, SULT1A4, TAS2R10, TBPL2, TBX20,
TCAIM, TH, TIMD4, TMDD1, TMEM196, TMEM233, TMPRSS11F, TMPRSS12, TMPRSS15, TMPRSS6, TNFAIP8L2-SCNM1, TRIM50, TRPM1, UCP3, UFSP1, UPK3A, UTS2B, VAT1, VSIR, WNT10B, WWP2, XCL1, ZACN, ZNF132, ZNF37A,
ZNF425, ZNF426, ZNF575, ZNF804B, ZNF827, ZNRF2, ZP1
